Organism: Homo sapiens
Source: Enrichr library RNAseq Automatic GEO Signatures Human
Set type: genes differentially expressed between conditions of a GEO RNA-seq study

Up-regulated or higher (250):
MTHFD2P1, THAP3, ZNF470, NAB2, FAM219A, DHRS13, MYO7A, SCAND2P, KRT18P5, APBA3, AP000344.4, C4B_2, SLC22A13, LARP6, CDT1, FGF8, CTB-102L5.4, CICP14, CMB9-22P13.1, ZNF692, WNT3, LLNLF-173C4.1, RNF216P1, MIB2, RP11-354K4.1,
RILPL1, APBB3, SLC26A6, AIP, NIFKP4, ESS2, CSPG4P10, EOLA1, POLL, EPB41, ANKRD13D, DLG4, LLNLF-176F2.1, PFKFB4, PRODH2, PHPT1, ABC7-42418200C9.1, C19orf53, MIR9-1HG, MYOG, KIRREL2, SLC75A1, HINT1, MLYCD, PMM1,
PIP5KL1, NFKBIL1, ZNF511, NAGS, ECH1, PTOV1, GPR85, RP11-213G2.3, ATN1, RP11-163E9.2, CDH4, AC008686.1, GABBR2, ZNF48, N4BP3, ABCB6, HID1, TOP1MT, GSTT4, KCTD21, GOLGA2P7, TMEM39B, SIRT2, RNF186, DBNDD2,
RP11-474D14.2, ARMCX3, RP11-515E23.1, ARMCX6, FBXO46, ZNF337, FOXA3, MST1, TMEM18, ZFYVE19, ARL10, CTD-2021A8.3, KIAA1210, THAP8, REXO4, RP5-1022E24.6, OBSCN, RIMKLA, ACADVL, RP11-43P5.1, CCBE1, TTLL5, TKT, AC008132.14, GPT2,
PLXNA3, AMN1, PITX1, AGAP3, RP11-438J1.1, RFXANK, CENPT, DEPTOR, CHRNB1, BAX, MTSS2, ZNF205, EEIG1, RPS3AP46, SH3TC1, CTD-2583A14.10, APOA2, FGFR1, EEF1A1P12, EPN2, GKAP1, TMIE, KPNB1, PREB, DAW1,
YEATS2, UBE2O, RP13-608F4.5, PCGF1, FBXO16, P4HA2, FABP5P3, MVD, DHPS, MASP1, MINK1, SLC4A3, RP11-473P24.2, RAB11B, CICP3, RP11-178L8.4, SEC14L4, RHOXF2B, CLPB, DNAJB2, SLC16A13, DYNLRB1, RAB24, RNF214, RP11-93O17.2,
ARVCF, RHD, GCM1, EMX2, RP11-889L3.1, NPRL2, PPP1R12C, GGT2P, COL27A1, BRSK2, ZBTB4, CAPN3, DUOX1, UBTFL9, DLGAP4, CNKSR3, HMGN1P14, GMPPA, NFE2L1, PPIAL4G, TMEM74B, SCUBE1, ADCY7, FBXO2, MAMSTR,
PRR34, AICDA, MINAR2, NYAP1, HSF1, KLLN, SND1, HDAC5, TBC1D3L, MARK4, RPGRIP1, TIGD5, TAFAZZIN, DVL1, VPS72, CCDC107, DENND1A, CIAO2B, GLIS2, KRT18P41, FNDC11, LRTM1, MEA1, ATXN2L, CCDC22,
ARTN, BP-2171C21.5, PPP2R5B, RFNG, PPM1N, CASKIN1, HOOK2, ST3GAL4, OR9Q1, ZNF70, IGDCC3, AC091493.1, IGKC, OR8B5P, PCP2, GEMIN7, AC004386.4, SAMD4B, RP11-350G24.2, COA8, NCKIPSD, SLC25A48, PPIE, NBR2, SH2B2,
MRPL17, MAMDC4, MUS81, USE1, AP1G2, NEIL1, ASLP1, PFN1P6, GOLGA2P10, TMUB1, XXBAC-BPG246D15.9, SHC2, OAZ1, RP11-325O24.5, RP11-113I24.1, KIFC3, CFDP1, GGT3P, CHST5, SMARCAL1, RP11-104G3.7, TMEM234, TRAF2, FAM241B, GABBR1

Down-regulated or lower (250):
ABHD13, ABHD17B, AC004381.8, AC006978.6, AC008522.1, ACTBL2, ADGRE4P, ADH1B, ALG1L1P, ANKRD18EP, AP000295.9, API5, APOE, AREL1, ARHGAP20, ARHGAP30, ASF1A, ATAD2, ATG2B, ATP6AP2, ATP6V0A2, ATP6V0D2, ATP8B4, ATR, BLM,
BMPR1B, BRIP1, C1GALT1C1L, CACNA2D4, CCDC190, CCDC25, CCL18, CCR7, CCRL2, CD163, CD33, CD53, CD84, CDC123, CDC50A, CENPC, CENPS-CORT, CEP76, CFAP99, CHAMP1, CLEC4A, CMPK2, CMTM6, CMTR2, CR1,
CTB-16J4.1, CTC-436P18.5, CTSO, CX3CR1, CYP3A7-CYP3A51P, DAB2, DDX5, DDX6, DFFBP1, DKC1, DMC1, DNAJC25-GNG10, DOCK4, DPP8, DRC5, EID1, EOGT, EPB41L4A, ETAA1, EVI2B, FANCM, FAR1, FBXO4, FCER1G, FCGR1A,
FITM1, GAB3, GAPT, GEN1, GFI1B, GFM1, GLB1L, GMFB, GOLIM4, GPNMB, GPR183, GPR34, GPR65, GTF2H3, GUF1, GYPA, H1-7, H2AZ2, HAVCR2, HHIPL2, HLF, HMGB1, HMGB1P5, HNRNPM, HPDL,
HRC, HTR7P1, HTRA4, IARS2P1, IGSF6, IMPA1, IVL, KCNIP4, KIAA0232, KIAA1143, KITLG, L3HYPDH, LAIR1, LAP3, LAPTM5, LILRB4, LIPJ, LIPT2, LMNB1, LSM5, LSMEM2, MAP10, MBNL1, MCM6, MDFIC,
MED28P1, MED4, MRPS18AP1, MT-ND1, NCKAP1L, NRROS, NT5C1B, NUDT16, OGFOD1, OIP5, OSR2, PALS2, PAQR3, PARVG, PCDHB17P, PCDHB18P, PCDHB19P, PDE6C, PDIA3P1, PDIK1L, PDZPH1P, PER3, PIGW, PIK3R1, PKD2L1,
PLA2G12AP1, PLA2G4E, PLEK, PLPP4, PLPP6, POLR2B, PRICKLE1, PRMT9, PRSS23, PSME3, PYURF, RBM12B, RCN2, RDH10, RGS18, RIPK1, RNF133, RP11-140L24.4, RP11-271K11.5, RP11-350D17.3, RP11-350J20.9, RP11-38O23.4, RP11-427P5.3, RP11-468E2.2, RP11-497H16.5,
RP11-50E11.2, RP3-382I10.7, RTN4IP1, RUMY2, RXYLT1, SETD1B, SETD6, SETD9, SETMAR, SFPQ, SFT2D2, SHCBP1, SIGLEC10, SKA3, SLAMF7, SLC12A1, SLC22A3, SLC23A2, SLC25A13, SLC25A3, SLC26A2, SLC26A8, SLC39A3, SLC4A7, SLC51B,
SLF1, SLFN12, SNX13, SPATA9, SPI1, SRSF8, STIM2, SULT1C5P, SUPT16H, SUV39H1, TBX18, THUMPD1, TM4SF19, TM9SF2, TMEM168, TMEM26, TMEM9B, TMTC3, TOP2B, TOR3A, TPI1P2, TRIM64B, TSN, TSNAX, TTC36,
TTL, UBLCP1, UHMK1, ULK4P1, USP2, UTP15, WAS, WDFY4, WDR3, WDR35, XPO4, YAP1P1, YTHDC2, ZFP36L2, ZNF326, ZNF503, ZNF551, ZNF559, ZNF560, ZNF587B, ZNF625-ZNF20, ZNF682, ZNF776, ZNF99, ZWILCH

Gene list: Persistent Transient Β-Cell Shared GSE159984 1
Study: GSE159984
